Organism: Homo sapiens
Source: Enrichr library L1000 Kinase and GPCR Perturbations
Set type: genes differentially expressed after knockdown, knockout, mutation or overexpression of the named gene
Resource: https://clue.io/

Up-regulated or higher (300):
ABCC9, ACSBG1, ADAM2, ADAM3A, ADCY10, ADO, AKAP5, AKIRIN2-AS1, ANKMY1, ANKRD36BP2, AP4E1, AP4S1, AP5Z1, ARAP2, ARHGAP28, ARHGEF10, ARHGEF26, ARHGEF4, ARPIN, ARSD, ATG4B, B3GALT1, BCL2L10, BMP8A, BRSK2,
C3orf18, C6orf47, CACNA1B, CACNA1C, CACNA1E, CACNA1G, CBFA2T2, CCDC121, CCDC144A, CCDC181, CCDC82, CCDC93, CCNJL, CCR6, CD160, CDC14A, CEP112, CEP290, CERNA1, CFAP410, CFAP46, CMTR1, CNKSR2, CNOT4, CNTLN,
CPLX2, CRTAM, CRX, CRYBA2, CRYBB3, CT62, CTAGE11P, CXCR6, CYLD, CYP2A7P1, DCAF13, DDX4, DLGAP4, DMPK, DMWD, DNAJC4, DPF3, DPY19L1P1, DRD4, DYM, ERAP1, ETFB, ETV7, EVC, EXOC6B,
EXTL1, F2RL2, FABP2, FAM182B, FAM186A, FAM193A, FAM224A, FARP2, FASLG, FER1L4, FGD2, FLJ20712, FOXC2, FOXD3, FRMD4B, GALR1, GARNL3, GBX1, GGA1, GLI2, GLRA1, GNB5, GNG7, GOLGA6A, GPATCH8,
GPR135, GPR25, GPR85, GRIK1, GRM5, GRM7, GTF3C1, GTPBP1, H2AC15, H4C13, HAAO, HADHA, HDGFL3, HEXA-AS1, HNF4G, HS3ST3B1, HTR7P1, HUNK, ID2B, IDI2-AS1, IFNGR2, IFNW1, IFT54, IGH, IGSF9B,
ING2, INSL6, INTS3, IZUMO4, JPH2, KANK3, KCNC2, KCND1, KCND3, KCNJ9, KDM5A, KIAA0087, KIAA0408, KLF12, KLRA1P, KNL1, KREMEN2, KRIT1, LAMB4, LINC00115, LINC00474, LINC02249, LINC03124, LOC100130331, LOC100130741,
LOC100506571, LOC202181, LOC646934, LOC647070, LPAL2, LTB4R2, LZTS1, MC3R, MCF2, MCF2L2, MEGF8, MIA2, MPIG6B, MRPS18C, MTHFSD, MTRF1L, MUSK, MYCNOS, MYCT1, MYF5, MYOG, MYOM2, N4BP2L1, N4BP2L2-IT2, NACA2,
NAGLU, NDST1, NDUFAF5, NEK1, NF1, NFKB2, NFKBIE, NHLRC2, NKX2-8, NLGN3, NOL10, NPAS1, NPHP4, NTN3, NUBP2, OCLM, OPRD1, OR2J2, OR7A17, OR7E19P, OR7E24, OTOF, OXA1L, OXCT2, P4HA1,
PCDHA6, PCDHB8, PCDHGA3, PCYT1B, PDX1, PHF14, PHKG1, PIGQ, PKD2L2, PLA2R1, PLEKHH3, POGZ, POU6F1, PRO2012, PWAR5, RAD52, RAE1, RAPSN, RARS2, RBMXL2, RCC1L, REPS1, RFXAP, RGS11, RGS12,
ROM1, RPA4, RPL23AP53, RTF1, SAA3P, SARDH, SCAND2P, SCLY, SCRN3, SDC3, SEC22A, SGCD, SIK2, SLC25A30, SLC35A3, SLC49A3, SLCO1A2, SLITRK3, SMIM2, SNTG2, SOCS3, SOX30, SPATA1, SPATA31C2, SPTLC3,
STK25, SUPT7L, SUZ12P1, TAF9B, TBR1, TCL6, TECTA, TEX264, THAP3, THAP9, TIAM1, TIMM17B, TLL2, TNFRSF9, TNKS, TP53AIP1, TRAF2, TRBC2, TREX2, TRGV5, TRMT9B, TRPC1, TRPC3, TRPC5, TSGA10,
TULP1, UBR2, UNC13A, URB1, VENTXP1, VGLL4, VPS50, WASF3, XYLB, ZBP1, ZFR2, ZKSCAN5, ZNF132, ZNF134, ZNF154, ZNF157, ZNF208, ZNF224, ZNF385D, ZNF471, ZNF549, ZNF551, ZNF764, ZNF771, ZNF780B

Down-regulated or lower (300):
PTK2B KIAA0509 POLM DNAH2 DKFZP434A062 MTIF2 FAM120A ZNF287 RPS10 RPS18 HLA-DOA SFSWAP PHLDB1 KEL KRT33B LILRA5 NKRF PSMA4 LOC79999 RPS13 TPT1 EPB41 HS6ST1 HTR1D LRRC75B
LGALS1 DRD2 MKRN7P CRHR2 TLX2 BORCS6 S1PR4 PTGIR CDH8 JAK3 DDX28 TPSG1 GPR4 PATZ1 EDC3 GRIN2B HTR4 MRM1 BRF1 RPL21 USP2 CRHR1 NCKIPSD TFAP4 EXD3
TRMO RARG RPLP0 PRPF4 PREX2 CHRNA6 PBX2 DNAJB12 RPL41 KSR1 ZKSCAN3 HIGD1B AMELY NEUROD4 JRK AVPR2 MAFK FGF6 CYLC1 RPS6 SMG7-AS1 MTNAP1 ELP6 APAF1 KRTAP5-9
CHD2 GADD45A FAM204A SPMAP2 IL1RAPL2 MEPE ACTG1 BMP3 SPACA1 DRICH1 MYG1 NPM1 PSMD5 PRAMEF11 HARS2 PLA2G6 DLX6 MED25 OR10J1 YY2 NOVA2 DYRK1B KCNA10 ZNF221 HOXA3
NECTIN1 PROP1 MUC8 E2F1 SLC12A3 MAU2 PRAMEF12 RPL27 HOXB8 ADAM5 RPP38 KANSL3 PACS1 HDGF LMO1 NDST2 UNC50 RPS6KA4 LHX6 PITX3 PFKFB2 ULBP1 SPAG11A FRMD8 SSBP1
DRP2 CFL1 RRP1B SNTB2 VIPR2 TNFRSF8 TCP10L CNGB3 DNMT3L ZNF467 NLRP3 CASP2 SYDE1 PCDHB1 GTPBP3 HNRNPA1 ACTL6A GPR12 RPL30 KMT2D NUP88 NEUROD6 ATG13 C11orf58 CA5B
OR11A1 RPS23 MTOR MADD LSM12 KRT8 PLEKHA6 DOC2B CNNM1 RAB3D CNOT8 PELP1 GJB4 MYO9B HFE POLDIP3 PTGS2 GPR31 PDPR ZNF280B TAAR5 WDR55 NUP214 TMEM39B KRT37
PSG9 HTR6 POM121L2 CHMP4A NSA2 ARR3 MRPL19 PA2G4 HPS1 RPUSD2 ONECUT2 ARK2N TCP10L3 FGF16 SLC22A14 DDX31 NME1 MYL12B NEU3 EEF1A1 LRRN2 SCN10A TMEM209 ZC3H7B PFDN6
RPLP1 MYO3A LOC440792 LYPLA2P1 MTA2 CEND1 RECQL5 HPS6 SCFD1 DNAJC16 PLAC4 ZW10 SLC5A2 TSPO2 LOC100506469 POLR2C CC2D1A POLR2H CEP97 PDGFB TERF2IP SLC6A11 GJA5 CHRM5 BRD8
ARSF KIF18A RPS3A TOP3A GAGE1 TCOF1 S100A5 RPL7 BICDL1 ARMC7 MTHFR TUB GAD2 GJA9 AMBN SLC35C1 CACNG4 SRP9 CEMP1 TAS2R4 LOC100131532 SNED1 RPS14 TUBA1B ACTMAP
CYP2U1 EMILIN2 SDHB PFN1 ATXN2L INCENP ZNF460 GJC2 APOL5 OR52A1 DSCC1 GFOD2 TNK2 IFNA21 INO80D EPB41L4A CFAP70 OSBPL7 PADI4 KRTAP5-8 KIR2DL1 MAPK8 UNC119 CYP2D6 RBMY2FP
AFG2B MAGEC2 FOXP3 RPL3 RREB1 RUNX2 H2AP KCNC4 TEX13B RGS14 NOS1 CLTA FOXE3 ZNF335 AQP7 RPL7A RBMS2 PDZD7 NPPA RNGTT RPS15 CLDN9 OR1F2P C10orf95 LLGL1

Set: TGFBR1 knockdown 96h HEPG2
